Organism: Mus musculus
Source: Enrichr library RNAseq Automatic GEO Signatures Mouse
Set type: genes differentially expressed between conditions of a GEO RNA-seq study

Up-regulated or higher (250):
1700010I14Rik Aatf Abcb10 Ackr5 Acyp1 Adamts3 Adat1 Adgrg1 Ankle1 Apela Apex1 Arhgef9 Arl6ip4 Armh4 Arrdc2 Asf1b Atp2a3 Atpaf2 Rad54l B3galt5 BC030867 Bcl11a Birc5 Camsap3 Caprin2
Cass4 Catsperz Cbr1 Ccdc89 Cdc45 Cdca2 Cdca7l Cdk10 Cenpn Cenpu Cenpw Cep44 Cep70 Cep78 Cfap298 Chd1l Chtf18 Clec11a Cmc2 Cnrip1 Cntrob Coasy Coil Col1a2 Coq9
Cryl1 Cyp2j9 Cyren D030056L22Rik Dctd Ddb2 Ddx56 Dhdh Dhodh Dhps Dhrs4 Dnmt3b Dppa4 Dscc1 Dus1l Dus2 Ebf1 Eif2s3y Elac2 Enkd1 Eno4 Enpp1 Epcam Erdr1x Esco2
Etaa1 Exo1 Fahd2a Fanca Fanci Fbxo31 Fdxr Fermt3 Fgf13 Fignl1 Fmr1nb Gca Gfra2 Ggact Gins2 Gins4 Gm13237 Gm13328 Gm14058 Gm21988 Gm6286 Gm7972 Gpsm2 Grap2 Grb7
Gria2 Grin2c Gtf3c5 Gucy1a1 Haspin Haus4 Haus5 Hjurp Hmgb2 Hpf1 Hrc Hsd17b8 Igf1 Ikzf1 Impdh2-ps Ing2 Ints10 Itpa-ps1 Kalrn Kat2a Katnb1 Klhdc9 Kxd1 Lyrm7 Map2k6
Map4k2 Gck Mapk1ip1 Mcm10 Mcm8 Mcph1 Mdp1 Meis1 Mettl2 Mettl22 Mipep Mlx Mmaa Mmrn1 Mpl Mpp2 Mrc1 Mrgbp Mrnip Mrpl57 Mrps7 Mtcp1 Mutyh Myb Myom1 Naxd
Neil3 Net1 Nherf1 Nmrk1 Noxred1 Nufip1 Nup85 Osgep Pabpn1 Parp2 Pbk Pctp Pfas Pif1 Pkd1l3 Pold2 Prkca Proser3 Prpsap2 Psmc3ip Qtgal Rabggta Rad23a Rad51c Rad54b
Rcsd1 Recql4 Rhof Rmi2 Rnaseh2b Rnf222 Rpl9-ps4 Rragb Rtkn2 Rtn4ip1 Rwdd3 Sars2 Saxo6 Selenop Setd4 Setd6 Sfi1 Sh2d4a Sh3bp1 Shcbp1 Shmt1 Ska3 Slc16a6 Slc18a2 Slc25a37
Slc26a10 Slc35f2 Smyd4 Socs2 Spice1 Spryd7 Srl Stat5a Stk26 STRA13 Svip Syp Tada2a Tfap4 Thra Thtpa Tk1 Tlcd1 Tlcd2 Tmem186 Tom1l1 Traip Trap1 Trib2 Trim58
Trmt2a Trub1 Tsen2 Tspan7 Tspoap1 Tti2 Tubd1 Ubxn11 Uchl4 Usp26 Usp51 Uty Wdhd1 Wdr38 Wdr76 Wdr90 Wscd1 Xab2 Xkr5 Zfp1 Zfp239 Zfp979 Zmat5 Zranb3

Down-regulated or lower (250):
Arl8a, Tmeff1, Icam1, B2m, Sfxn3, Tes, Eda2r, Kctd17, Antxr1, Cmtm8, Npc1, BC106179, Gprc5a, Wnt11, Rilpl1, Lix1l, Myct1, Wsb2, Bmf, Abcb1b, Eva1c, Creb3l1, Cstb, Slc2a9, Gria3,
Cfap157, Ccl2, Csrp1, Fcgbpl1, Anxa3, Sat1, Iffo2, Mturn, Cd300lf, Stbd1, H2ac19, Bcl11b, Fblim1, Socs5, Trp53inp2, Plpp2, Nkain1, Asap3, Mxd1, Pdlim7, Rhob, Slc29a4, Glmp, Cotl1, Palm,
Acta2, Ptx3, Dnajb5, Cacnb3, Scn1b, St6gal1, Csf1, Mycl, Coq10b, Cdkn2b, Ptms, Dstn, Mfsd1, Sgpl1, Hmgn3, Rhoq, Zdhhc9, Mmp2, N4bp2l1, Clip3, Rnf19a, St3gal5, Coro1a, Clec4n, Bgn,
Epha2, Pmepa1, Cd40, Ctsh, Gm6397, Endod1, Syngr1, Camk1d, Slc25a25, Flna, Zfp37, Fzd1, Pcolce, Zfand2a, Src, Itga5, Tmem132e, Camk2n1, Pcdhgc3, Ass1, Trib1, Niban2, Septin5, Fosl2, Il17rd,
Gpr156, Shb, Aldh1l2, Ube2e2, Mboat2, Madcam1, Mreg, Nek6, Ly96, Gcnt2, Tspan17, Tceal9, Cd24a, Sptlc2, Chst11, Oasl2, Ctsl, Olfm2, P2rx7, Lgals3, Ikbke, Sidt2, Galnt3, Ripk2, Rgs17,
Sh2b2, Camk4, GM43796, Adamts14, Prokr2, Robo4, Ncf1, Pid1, Hexb, Ccl6, Myadm, Creb3, Arhgap24, Prdm8, Tgfb2, Adss1, Etv4, Litaf, Prnp, Sh3bgrl, Perp, Myl6, Arhgdib, Ptgr3, Cdkn1a,
Cbx7, Cpped1, Dact3, Epb41l4a, Cd53, Spryd3, Wdr1, Hpcal1, Bcl2l1, Tspan6, Anxa2, Igsf9, Lrrc20, Rcn2, Tnfrsf22, Pfn2, Wdr35, Stx11, Tmsb4x, Fscn1, Dcbld1, Lrrc75b, Tor1aip2, Gm12291, Cmklr1,
Susd2, Pcdh1, Fez2, Me1, AC139131.1, Antxr2, Dbn1, Ccl3, Rhoc, Schip1, Notch4, Fjx1, Spred3, Klf6, Mgat3, Anxa5, Sox4, Alox5, Ccl7, Cd200r4, Tceal8, Prkg2, Tmem63a, Lpin3, Rab15,
S100a11, Card10, Sycp3, S1pr2, Jdp2, Klhl30, Slco3a1, Slc25a24, Slc29a3, Degs2, Irak2, Scrn1, Ust, Chst2, Frmpd1, Rab21, Ptgir, Pcdhgb7, Plp2, Trim63, Ecscr, Sulf2, Unc5b, Tob2, Gsn,
Ak1, Ermp1, Fhl2, Impact, Prmt2ip, Gm20537, Mcam, Ulbp1, Sypl1, Kank4, Mex3d, Vsir, Tapbp, Trp53inp1, Ccl9, Gdpd5, Nkain3, Myo1b, Calm1, Aifm2, Dbndd2, Abhd5, Emp1, Megf10, Zmat3

Gene set: Hdac1 Hdac2 Tgf-B Endothelial-To-Hematopoietic GSE101682 1
Study: GSE101682
